Set: Satb1 Midbrain Dopaminergic Neurons Knockdown GSE70133
Species: Mus musculus
Database: Enrichr library RNA-Seq Disease Gene and Drug Signatures from GEO
Study: GSE70133
Set type: genes differentially expressed between conditions of a GEO RNA-seq study
Resource: http://www.ncbi.nlm.nih.gov/geo/

Up-regulated or higher (499):
6430548M08Rik Brd10 Minar2 Aak1 Abce1 Acat1 Acot13 Acot7 Acp1 Aen Ago3 Ahcyl1 Ahcyl2 Ahi1 Aip Ak1 Akap11 Akr1b1 Aktip Alcam Aldh5a1 Aldoa Aldoc Ankrd11 Ankrd12
Ankrd29 Anxa5 Ap2m1 App Arcn1 Arhgap12 Arl6ip1 Arl8b Arnt2 Arpc2 Arpp19 Asns Atf2 Atf4 Atf7 Atp1a3 Atp1b1 Atp1b3 Atp5f1c Atp5pd Atp5pf Atp6v0d1 Atp6v1a Atp6v1e1 Atp6v1g1
Atp6v1h Atxn10 Atxn7l3b AW551984 Bahcc1 Bcat1 Bcor Bhlhe41 Bnip3 Bnip3l Bpnt1 Btf3 Calb1 Calb2 Camta1 Cand1 Canx Ccdc50 Ccndbp1 Ccng1 Cct2 Cct4 Cct7 Cd81 Cdip1
Cdkn1a Cdr1 Cfap36 Rnf227 Chgb Chn1 Chp1 Ckmt1 Cltb Cmip Cmpk1 Cnbp Cnot1 Cnp Cox5a Cox5b Cox7a2l Cpe Cpeb2 Cst3 Ctif Ctnnb1 Ctsb Ctsd Cuta
D5Ertd579e Dazap2 Dcaf12 Dcun1d4 Ddah1 Ddc Ddx3x Ddx5 Dhrs1 Dhx15 Dhx36 Dip2b Dmtn Dnaja2 Dnajc6 Dnm1 Dpf2 Dpp8 Dstn Dtd1 Dynlt3 Eef1a1 Eef1g Eef2 Efr3a
Eif1 Eif3c Eif3e Eif3i Eif4a2 Eif5 Elmo2 Elovl5 Eno1 Eno2 Eps15 Exoc4 Faim2 Fam168a Fam8a1 Fgf1 Fhl1 Fkbp4 Fth1 Ftl1 Fundc2 Fxr1 G3bp2 Gabbr1 Gad2
Gapdh Gars1 Gclc Gclm Gdap1 Gdi2 Ghitm Glud1 Glul Gm10359 Gm12671 Gm12918 Gm15500 GM15662 Mtrnr2l7 Gnas Gnb1 Got1 Gprasp1 Gprasp2 Grsf1 Gse1 Gsta4 Gstm5 Gstp1
H1f2 H3f3b Hacd3 Hadhb Hdlbp Hif1a Hipk1 Hipk3 Hivep1 Hnrnpd Hp1bp3 Hpcal4 Hprt1 Hsp90ab1 Hspa4 Hspd1 Hspe1 Hsph1 Huwe1 Iars1 Iqsec3 Isoc1 Kcmf1 Kif1b Kif5c
Klhdc2 Klhl42 Kmt2c Kpna1 Lamp1 Larp1 Lars2 Lbh Ldha Ldhb Lgals8 Lims1 Lmo3 Lonrf2 Lpin2 Lrrc58 Lrrc59 Lyrm9 Macrod2 Map1lc3b Mapk10 Mapre1 Mapre2 Mapt Mast4
Mblac2 Mbp Mdh2 Mib1 Mif Mobp Morf4l2 Msi2 mt-Co1 Mtch1 Mtx3 N4bp1 Naa60 Naca Nacc2 Nap1l1 Nars1 Ncs1 Ndrg2 Ndrg3 Ndufa13 Ndufb8 Ndufc2 Necap1 Nedd4
Nefh Nefl Nefm Nek7 Nfat5 Nfatc3 Nisch Nme1 Nmnat2 Npc2 Npepps Npm1 Nptx1 Ca2 Nr4a2 Nrdc Nrsn2 Nsf Nsfl1c Nucks1 Nudt4 Oaz1 Odc1 Oxct1 Pacs2
Pafah1b2 Pank3 Pbx1 Pcmt1 Pde2a Pde4dip Pdhb Pdpk1 Pdrg1 Pebp1 Peg10 Pex5l Pex7 Pfn2 Pgam1 Phf10 Phyh Phyhip Picalm Gpi1 Pip4k2a Pkm Plcxd2 Pld3 Plekha1
Plekhb2 Plp1 Pls3 Ppa1 Ppp1cc Prdx1 Prdx3 Prkar1a Prpf8 Prps1 Prrc2b Prrc2c Psap Psat1 Psma2 Psma5 Psma7 Psmb1 Psmb2 Psmb5 Psmc2 Psmc5 Psmc6 Psmd11 Psmd4
Psmd7 Ptgds Ptges3 Ptma Ptp4a1 Ptp4a2 Ptpa Pttg1 Qdpr Qki Rab11b Rab11fip5 Rab18 Rab1a Rab21 Rab2a Rab6a Rack1 Rad23b Ralyl Rap1gap2 Rc3h2 Rcc2 Rfk Rgs17
Rgs4 Rgs8 Rimkla Rit2 Rnf114 Rnf187 Rph3a Rpl10 Rpl10-ps1 Rpl10-ps3 Rpl10a Rpl10a-ps1 Rpl13 Rpl13a Rpl14 Rpl18 Rpl18a Rpl19 Rpl21 Rpl23a Rpl24 Rpl26 Rpl32 Rpl36a Rpl36al Rpl37a
Rpl38 Rpl39 Rpl4 Rpl41 Rpl6 Rpl7 Rpl8 Rpl9 Rplp1 Rplp2 Rps10 Rps11 Rps15 Rps15a Rps17 Rps23 Rps23-ps1 Rps24 Rps29 Rps3 Rps3a1 Rps4x Rps5 Rps8 Rps9
Rpsa Rragc Rufy3 Sars1 Sbno1 Scarb2 Sdcbp Sdha Sdhc Sec22b Serbp1 Serinc3 Serpine2 Setd7 Sf1 Sf3b1 Sfxn3 Sgip1 Sh3bgrl2 Slc25a12 Slc25a3 Slc25a36 Smarca5 Snrk Snx12
Snx13 Snx27 Sod1 Specc1 Spock2 Sqstm1 Srp72 Srrm2 Stox2 Strbp Stx12 Stx17 Stx3 Stxbp5 Sumo3 Syt4 Taf13 Taf9b Tbc1d9b Tbca Tceal3 Tcf20 Tcp1 Tecr Thyn1
Tlk1 Tmed8 Tmem255a Tmem65 Tmx4 Tnrc18 Tnrc6a Tnrc6c Tollip Tpi1 Traf3 Trim44 Trim66 Trp53inp2 Tspyl4 Ttc3 Tulp4 Txnl1 Uba52 Ubb Ube2v1 Ubl3 Ubr3 Ubr4 Ufd1
Uqcrc2 Vamp4 Vat1 Vat1l Vcp Vdac3 Vps26a Vps26b Vps37a Wac Wbp2 Wdr77 Wipf3 Wnk1 Yars1 Ypel2 Ypel5 Ywhah Zfhx3 Zfhx4 Zfp365 Zfp664 Zmat3

Down-regulated or lower (496):
Th, Prdx5, Dynll1, Bmerb1, Tpd52, Mrfap1, Iscu, Dync1li2, Cdkl2, Slc1a2, Map2k1, Pkp4, Dynll2, Map7d2, Tbc1d24, Atp5mj, Sv2c, Cops2, Fgf13, Map2, Ube2n, Ddb1, Cpeb3, Dzank1, Ppa2,
Gng3, Trak1, Selenow, Kctd10, Vdac2, Slc38a1, Wasf3, Uqcrfs1, Pithd1, Sec62, Kcnip3, Cplx1, Prkcg, Nudt3, Myo5a, Ubfd1, Rcan2, Cul4a, Tomm20, Gap43, Uhmk1, Unc80, Hspa8, Tubb4b, Sfr1,
Gbf1, Nrip3, Pcnp, Caskin1, Prdx2, Calm3, Capzb, Celf1, Atp5mg, Shank2, Rtca, Ckb, Dusp3, Pea15a, Rtn1, Ybx1, Ppfia2, Ndrg4, Cct8, Actr1a, Eid1, Yeats4, Tuba1b, Lpgat1, Brd4,
Epm2aip1, Lix1, Scn2a, Rims1, Cycs, Elob, Rap1gds1, Chrna6, Atp5mk, Ubap2, Cntn1, Vps33a, Uqcr10, Fam53c, Cit, Slc10a4, Cep170b, Ate1, Capza1, Ube2v2, Pja2, Nlgn3, Sec23a, Uqcr11, Tmsb4x,
Pten, Letmd1, Csrnp3, Homer2, Miga1, Tpgs2, Cdv3, Zdbf2, Lynx1, Srp9, Gnb2, Prepl, Agk, Kazn, Syp, Rasgrf2, Itm2c, Brk1, Pak3, Tagln3, Kcnd3, Dnajb4, Slc6a3, Slc6a1, Llph,
Mturn, Slc30a9, Hmgcs1, Akr1a1, Snrpn, Atp5f1b, Eef1b2, Cox6a1, Amotl1, Dnal1, Dctn2, Srgap3, Rnf181, Reep5, Atp6v1b2, Ank1, Psmb4, R3hdm4, Rps25, Rbms3, Ppp3r1, Chrnb3, Tmsb10, Tceal5, Rad23a,
Nipsnap1, Myl12b, Necab1, Ndufa9, Kpna2, Myh10, Pgk1, Trip12, Snap91, Ube2j1, Tubb5, Timp2, Ccdc6, Srsf5, Ywhab, Syn1, Stk39, Ywhag, Rcn2, Clgn, Ppp1cb, Cdc42bpa, Stx7, Tmod2, Rpl31,
2900026A02Rik, Gnai1, Arpc4, Atg12, Prkaca, Slc25a4, Rgs2, Aldh1a1, Bex2, Atp5po, Wdr6, Mfsd6, Epb41l1, Chmp2b, Tuba4a, Tuba1a, Impact, Tubb4a, Apbb1, Arl2, Adam22, Frs2, Glrx, Cdk5r2, Etv5,
Gm8355, Pcbd1, Rab11a, Mal2, Kifbp, Smim18, Rab3c, Fnbp1l, Map2k4, Clcn6, Mrpl37, Eif4g2, Tubb3, Dnajb1, Ywhaz, Alg2, Pdzd8, Ssx2ip, Higd1a, Gpr158, Cox7a2, Trim2, Ndufa8, Zmat2, Celf3,
Ppp1ca, Hnrnpa0, Hmbox1, Pip4k2b, Polr3k, Pgbd5, Ss18l1, Slc18a2, Rusc1, Atp9a, Fam171b, Reep1, Aftph, Pcbp2, Rnf14, Rabgap1l, Fdft1, Stmn2, Rab3a, Sdhb, Acox1, Basp1, Hnrnpdl, Clptm1l, Cpne6,
Dclk1, Saraf, Gnaz, Rab6b, Pcp4, Pnkd, Dctn4, Mecp2, Chchd4, Ubc, Actr1b, Hsp90aa1, Ube2d3, Morn4, Cpne4, Sdc2, Trmt112, Map1b, Snca, Rab12, Eif5a2, Atp6v1g2, Vamp2, Cab39, Glrx2,
Ap2b1, Atp1a1, Rgs7, Capns1, Sh3gl2, Med28, Ankrd50, Ap1s1, Nnat, Fxyd7, Fkbp1a, Ccdc25, Son, Ensa, Gng2, Dcp2, Syngr3, Lsamp, Stmn3, Enpp5, Erc2, Gpr26, Kif1a, Dctn5, Habp4,
Srebf2, Pmm1, Tcf25, Ubap2l, Abat, B3galt1, Spag9, Tmed4, Ppp2ca, Sphkap, Peg3, Tonsl, Vps29, Caprin1, Clip3, Syt11, Zfr, Me1, Atp6v0c, Cadps, Asrgl1, Dpysl2, Cyria, Crk, Ago2,
Cert1, Myl6, Anks1b, Hsbp1, Micu3, Shc2, Gmfb, Usp22, Got2, Cfl2, Cux2, Abr, Ncdn, Twf1, Cdh8, Paip2, Pbx3, Magee1, Psmd6, Mff, Nt5dc3, Nrxn3, Tubb2a, Cacna1a, Insig1,
Rtn3, Ppp5c, Ndufa1, Rragd, Eif1ax, Usp10, Map1lc3a, Higd2a, Cdc27, Kcnn3, Synj1, Snap25, Rbfox2, Gnl3l, Caln1, Anapc4, Cmas, Ptms, Mllt11, Gm10053, Wdr26, Arf1, Get1, Ola1, Pin1,
Actb, Klhl1, Ndufb2, Syngr1, Scamp1, Ntn1, Slmap, Fkbp1b, Ramac, Mapk9, Foxp4, Akt3, Tubb2b, Rnasek, Klc2, Zmynd11, Spin1, Grin2b, Dst, Kpnb1, Atp5mc1, Arf3, Cadps2, Scn3b, Mindy2,
Pou3f2, Cox8a, Maged1, Cpne7, Ppp2r2c, Tigar, Arhgef17, Map4, Wsb2, Rab10, Ssu72, Ptpn5, Ppia, Syt13, Wars1, Slc9a6, Bag6, Cops6, Atp5f1d, Calm1, Cbx6, Rnf44, Calm2, Oaz2, Wdr37,
Tomm70a, Purb, Scai, Nop10, Tbcb, Rbx1, Rrp1, Scd2, Satb1, Gnao1, Rabggtb, Cdc42, Fyttd1, Clta, Mims2, Diras2, Mrps18a, Plcb4, Nrbp1, Celf2, Klc1, Nsmf, Cds2, Tanc2, Scg2,
Ranbp9, Gch1, Mgst3, Kifap3, Vsnl1, Cox7b, Mdh1, Prkar2a, Pdk2, Grk3, Celf6, Pafah1b1, Nsg2, Gnaq, Ctnnd2, Rab7, Atp5me, Elavl3, Ret, Arhgef9, Gabarapl1, Bpnt2, Sos1, Stmn1, Sgtb,
Hdac9, Zfand2a, Ank2, Ipo9, Nrn1, Cox6c, Aldh1a7, Cyfip2, Clcn3, Napb, Sod2, Tprg1l, Syt1, Cend1, Ube2h, Rnf5, Ntsr1, Cplx2, GM20721, Usp20, Rgs6
